Organism: Homo sapiens
Source: Enrichr library LINCS L1000 Chem Pert
Set type: genes differentially expressed after treatment with a drug or compound
Resource: https://clue.io/

Up-regulated or higher (187):
ACTL7A, ZNRF4, PSMD10, POU3F2, PLEKHH3, KCNF1, ZSCAN12, PHC1, NPAS2, PHKA1, ETS1, AOX1, PTPN13, HFE, CD24, TJAP1, IPO7, CYP2E1, AMPH, WWOX, WFDC8, IMPG1, MARS1, PKLR, ADRA1A,
GSAP, BICD2, IGHM, NTRK2, DYRK3, ZNF93, PTMA, WASHC3, PCNA, PPFIBP2, LHCGR, KATNA1, KAT8, NPRL3, NASP, PRKCH, NPR1, IQCH, NPHS1, DNAI2, COPS7B, PRPF4, LIMCH1, IL16, TAPBPL,
RPA1, DNMT1, ZSCAN16, UBR7, HACL2, KCND3, ZNHIT6, ANK1, L1CAM, TOMM34, SPICE1, IGKC, MAPK14, TM4SF1, NR4A2, ST8SIA2, GAPDH, ITPR1, RREB1, P2RY13, NPTN, TIMP3, SOS2, ZZEF1, SIGLEC8,
CMAS, PLCE1, IDUA, KHDRBS3, LSM14A, ARHGEF12, PSG3, LRP3, NR4A3, TMEM62, SNX11, NRG1, EPS15, LHX1, TNFRSF9, NRXN2, SEC63, KCNA2, DUSP11, ZNHIT2, PCSK2, KIF22, CEP76, TBC1D1, PPP2R5E,
RASA1, LPAR2, ETF1, PDE4DIP, LGR4, PPIA, KLHL35, IGHMBP2, KCNK5, TMPRSS3, CAD, CTNNAL1, KAT7, CAPZA2, TGM2, LRTM1, REEP4, ZYX, ABCB6, GPR161, ITGB1BP1, ZCCHC24, KLHL26, ITGA2B, MFNG,
TGFBR2, SFRP1, IREB2, ZNF783, ZFAND5, ZRSR2, KCNS1, PNP, PATJ, KRT5, TRAPPC6A, ZNF33B, NFIB, CLCNKB, CPD, KDM6A, MPP3, INPP5B, ATP1B1, TAFAZZIN, LAMP2, RPAIN, KDM4A, PLXNB2, ZNHIT3,
ZBTB24, USP15, NPEPL1, NR3C1, ITCH, PRPF18, EHD2, TERF1, FOXM1, LDLRAP1, MVB12B, IFT81, KIAA0894, HSPG2, LMX1B, IGFALS, OGT, ITSN1, WSB1, SYNRG, MOG, TANK, MPZL1, MLN, PGAM1,
ZP2, CXCR5, BRD3OS, IDS, YRDC, IL12A, ADCY9, KCNJ5, PAX4, DYNC1LI2, PPIC, ARID4B

Down-regulated or lower (93):
ABHD5, ABLIM1, ADCY2, ADO, AGAP2, AKR1C1, ANKMY1, AQP1, ARF1, ARFRP1, ARTN, ATPAF2, BABAM2, BCL7A, BLK, BLNK, BLOC1S1, C6orf62, CALCA, CALM1, CASP2, CCDC33, CD6, CDH2, CENPM,
CEP135, CEP83, CEP85, CETN3, CHD4, CHIC2, CIB2, CLDN7, COL1A1, COL8A1, CPN1, CPS1, CPS1-IT1, CSH1, CSTF1, CUL5, CYP2A7, CYP4F11, DDR2, DEPDC5, DHRS12, DHRS2, DNAAF2, DNAL4, DOCK2,
DOK4, DOT1L, EDNRB, EGR4, EHD1, EIF2D, ELK1, EPHA7, ERG, ESRRA, FAM163A, FAM215A, FMO2, GH1, GOLGB1, GPATCH8, GTF3C2, GULP1, HCG4, ILK, KDELR2, KLF3-AS1, MAST2, MYDGF, NFE2L2,
NOP14-AS1, NT5DC2, NTRK2, PHKB, PPP1R17, PRKAR1B, PRKCQ, PUM2, RPP38, SBSPON, SLC35F6, SPX, TNFRSF4, VPS28, ZNF821, ZNF83, ZNF862, ZNF91

Gene list: CPC002 HA1E 24H-felamidin-10.0
